# BRD-K33312228_halometasone_VCAP_24.0_h_10.0_um

Organism: Homo sapiens
Source: Harmonizome dataset LINCS L1000 CMAP Signatures of Differentially Expressed Genes for Small Molecules
Set type: small molecule perturbation
Association: gene-small molecule associations by differential expression of gene following small molecule perturbation
Measurement: gene expression by L1000 assay

Increased expression (40):
- ABCC4 (ATP binding cassette subfamily C member 4 (PEL blood group))
- ADGRG2 (adhesion G protein-coupled receptor G2)
- ANPEP (alanyl aminopeptidase, membrane)
- ASMTL (acetylserotonin O-methyltransferase like)
- BCL3 (BCL3 transcription coactivator)
- CHRDL1 (chordin like 1)
- CLIC5 (CLIC family member 5)
- CRISPLD2 (cysteine rich secretory protein LCCL domain containing 2)
- CYP1B1 (cytochrome P450 family 1 subfamily B member 1)
- DCN (decorin)
- DKK1 (dickkopf Wnt signaling pathway inhibitor 1)
- DUSP4 (dual specificity phosphatase 4)
- EDN3 (endothelin 3)
- EDNRB (endothelin receptor type B)
- ELAPOR1 (endosome-lysosome associated apoptosis and autophagy regulator 1)
- F3 (coagulation factor III, tissue factor)
- FASN (fatty acid synthase)
- FGFR4 (fibroblast growth factor receptor 4)
- FKBP5 (FKBP prolyl isomerase 5)
- HOMER2 (homer scaffold protein 2)
- HSPA1A (heat shock protein family A (Hsp70) member 1A)
- KRT5 (keratin 5)
- LDLR (low density lipoprotein receptor)
- LIMS1 (LIM zinc finger domain containing 1)
- NEDD9 (neural precursor cell expressed, developmentally down-regulated 9)
- OLFML3 (olfactomedin like 3)
- PDIA5 (protein disulfide isomerase family A member 5)
- POSTN (periostin)
- PXN (paxillin)
- RAP1GAP (RAP1 GTPase activating protein)
- REC8 (REC8 meiotic cohesin complex component)
- RPL37A (ribosomal protein L37a)
- SERPINA3 (serpin family A member 3)
- SLC44A4 (solute carrier family 44 member 4)
- SYBU (syntabulin)
- TPPP3 (tubulin polymerization promoting protein family member 3)
- TUBA4A (tubulin alpha 4a)
- UGDH (UDP-glucose 6-dehydrogenase)
- ZBTB16 (zinc finger and BTB domain containing 16)
- ZMYND8 (zinc finger MYND-type containing 8)

Decreased expression (25):
CADM1, TIMM13, LIMCH1, GPR37, ENPP2, PIK3C2B, VNN1, ID4, RHOB, MET, KRT7, GHR, PLS1, PLAAT3, AMIGO2, ACSL1, SESN1, CCDC86, MAP7, ANXA10, ATP1B1, PLEKHJ1, IGFBP3, DNAJA1, GSTM3
